Experiment: YY1 KO MOUSE GSE39009 CREEDSID GENE 76 UP
Species: Mus musculus (genes given as human orthologs)
Database: ChEA3 benchmark signatures
Content: genes that go up after a single transcription factor is knocked out, knocked down or overexpressed (GEO study)

Genes (249):
PABPN1, RCAN1, CTSZ, RNF115, IGF2, IRS1, GSTM5, MRFAP1, PGAM2, FHL1, FN1, CDH13, SWI5, MYH6, CDKN1A, ATP2A2, TPPP3, RPLP0, TNNC1, PSMA5, ENSA, RPS27L, FLNC, ANKRD1, HSPA8,
EHD4, NDRG4, RPL34, ACTN2, RPL36A, NDUFA2, H19, RPL35A, CD81, BUD31, CSDE1, ANKRD2, KAT2B, ASB5, PSMA2, PSMD8, HSP90AA1, ERO1A, EIF3C, C1QBP, RPLP1, RPL7A, TMED2, ANXA1, HCFC1R1,
ATP6V0C, RPL14, ARL6IP5, MAP1LC3A, RTN4, LGALS1, LMCD1, TUBB6, HINT1, NDUFA1, COL1A2, RPL13A, RPS28, PSMD6, XIRP1, CASQ2, SLN, CFL2, PTGES3, RPS2, RPLP2, HAX1, WNK1, MYF6, MKNK2,
SRP19, NOP10, COPS9, GDI2, S100A6, ACTA1, BGN, RPL11, RPL19, SNRPD2, CLIC4, ATP1B4, RPS5, RPL23, S100A10, HOMER2, DES, RGCC, RPS12, PRG4, CCT6A, CRYAB, RPL10, RPS10, ATP6AP2,
CHRNB1, LAMP2, DNAJA4, UBA52, CCL8, EEF1A1, PPM1B, HACD1, HSPB8, TRDN, POPDC3, ACTN3, ATP6V1G1, MYOT, CTSS, TNNT1, RPS24, ASPN, TCP1, SNRPE, RPS4X, IPO7, AKR1A1, MORF4L2, RPL35,
VCP, TUBA1B, ESD, EPDR1, RPS23, RPS20, GAPDH, OTULIN, RHOQ, BEX1, STBD1, MYL12A, GYG1, CCN2, LMOD2, ANK3, PEG3, EIF5A, SELENOP, POSTN, MID1IP1, CSRP3, CFD, RPL38, BAG1,
THBS4, NEDD8, OAZ1, MGP, MYL2, RPS7, PARK7, RPS17, RACK1, RPS26, MYL4, FST, PFN1, MT2A, RPL15, RPSA, RPS8, IGF2R, ENAH, RPL39, APOBEC2, PSMB6, RPL9, USP47, PRKAR1A,
SMPX, RPS21, GSTP1, RPL7, RPL28, H3-3B, COX14, TPM3, UBE2G1, RPS27A, MYH4, RPL13, IFRD1, ITM2A, PVALB, PFN2, SRP14, GPX4, CSTB, RPS3, GSN, GPX1, MYL11, RNH1, SARAF,
HSPB1, RPL24, MYH8, CRIP1, EEF2, RPS15, RPL26, YBX3, CNBP, DEGS1, ABLIM1, NARS1, RPL37A, GHITM, LATS2, CYB5R1, LDB3, S100A4, PSMA3, PDCL3, MYOG, COL3A1, GPC1, RPL3, ARPC2,
SELENOW, RPL27A, MYH7, DYNLL1, RRAD, SPCS1, ACTG1, UFC1, MYH3, TNFRSF12A, HSPA5, HSPA1B, GABARAP, SAMD4A, MYCBP2, MYOZ2, BANF1, NACA, EID1, LGALS3, NFE2L1, RPS14, HSP90AB1, TNNI1
